Organism: Homo sapiens
Source: Enrichr library LINCS L1000 Chem Pert
Set type: genes differentially expressed after treatment with a drug or compound
Resource: https://clue.io/

Up-regulated or higher (159):
ABCC8, ACKR4, ACOT11, ACRV1, ADCK2, ADH5, AGPAT1, AKAP17A, AKAP9, AKR1C2, AKR1C3, ALAD, ALAS1, ALDOB, ALMS1, ALOX15, ALOX15B, AMDHD2, ANK1, ANKRA2, ANXA11, ANXA2, ANXA2P1, AP1S2, APBA1,
APIP, APLNR, APOE, ARFGAP3, ARHGAP11A, ARHGAP28, ARHGAP29, ARHGAP33, ARHGAP35, ARHGEF18, ARID1A, ARL4C, ARNT, ATP2B1, ATP6V0A2, ATP6V1D, AURKA, BEST2, BMP15, BTF3, BZW1, C10orf95, C11orf71, C1orf35, C1QA,
C1QB, C6orf62, CA12, CA5BP1, CACNA1D, CADM4, CALCRL, CAMK2B, CCDC144A, CCDC59, CCL8, CCNA1, CCR1, CCR3, CCR9, CD1A, CD1B, CD58, CD8B, CDKN2A, CEP72, CHIT1, CHMP6, CIB2, COCH,
COL18A1, COL1A1, CXCL11, CXCL3, DCLK1, DDX52, DHRS12, DHX32, DICER1, DMTN, DNAH3, DNASE1L3, DNMT3L, DOCK2, DR1, DUSP1, DYNC1LI1, E2F3, EN1, EPB41L1, EPCAM, EPS8L1, EXOC7, FKBP6, FOSL2,
GABRA6, GADD45A, GDF10, GHR, GINS2, GNAI3, GNAQ, GOLGA1, GOLGB1, GRIK5, H1-10, H2AX, HES1, HOXB9, HSPH1, IGFBP1, ISOC1, ITGA8, KIR3DL1, LDAH, LSM14A, MACROH2A1, MAGEB2, MAP3K4, MAPKAPK5,
MELK, MVP, NEU2, NFIB, NOTCH1, NPM1, NPY, NUP188, P4HTM, PIGH, PLPBP, PLS1, POU3F2, PPIG, PPIL2, PRCP, PTPRC, PTPRF, RAB3GAP2, RASA1, RETREG2, RPS6KA1, SLC35F6, SLC37A4, SPAG7,
STK10, STUM, TCF12, TMEM106C, TMEM97, VWA7, XK, ZNF586, ZNF813

Down-regulated or lower (107):
- KCNJ13 (potassium inwardly rectifying channel subfamily J member 13)
- VPS72 (vacuolar protein sorting 72 homolog)
- NUS1P3 (NUS1 pseudogene 3)
- PRDX6 (peroxiredoxin 6)
- HR44
- DFFA (DNA fragmentation factor subunit alpha)
- CYP2A7P1 (cytochrome P450 family 2 subfamily A member 7 pseudogene 1)
- SPTAN1 (spectrin alpha, non-erythrocytic 1)
- ACVR1 (activin A receptor type 1)
- TMEM94 (transmembrane protein 94)
- PNPLA2 (patatin like domain 2, triacylglycerol lipase)
- DCAF7 (DDB1 and CUL4 associated factor 7)
- ATP2C1 (ATPase secretory pathway Ca2+ transporting 1)
- COMMD9 (COMM domain containing 9)
- ARL3 (ARF like GTPase 3)
- AKT1 (AKT serine/threonine kinase 1)
- FBXO11 (F-box protein 11)
- ACTR5 (actin related protein 5)
- DPH5 (diphthamide biosynthesis 5)
- LINC01565 (long independently transcribed non-coding RNA 1565)
- DAXX (death domain associated protein)
- IGFALS (insulin like growth factor binding protein acid labile subunit)
- SF1 (splicing factor 1)
- CASP3 (caspase 3)
- ACSBG1 (acyl-CoA synthetase bubblegum family member 1)
- DEGS1 (delta 4-desaturase, sphingolipid 1)
- AGK (acylglycerol kinase)
- ATXN1 (ataxin 1)
- H3C8 (H3 clustered histone 8)
- RBM48 (RNA binding motif protein 48)
- CASP6 (caspase 6)
- BLK (BLK proto-oncogene, Src family tyrosine kinase)
- CR2 (complement C3d receptor 2)
- CLTB (clathrin light chain B)
- P2RY13 (purinergic receptor P2Y13)
- DDX3X (DEAD-box helicase 3 X-linked)
- SHB (SH2 domain containing adaptor protein B)
- TRAPPC6A (trafficking protein particle complex subunit 6A)
- JPT2 (Jupiter microtubule associated homolog 2)
- NALF2 (NALCN channel auxiliary factor 2)
- ASPN (asporin)
- GRB10 (growth factor receptor bound protein 10)
- HRH3 (histamine receptor H3)
- AOX1 (aldehyde oxidase 1)
- DMAC2L (distal membrane arm assembly component 2 like)
- ATP5PO (ATP synthase peripheral stalk subunit OSCP)
- SPATA6 (spermatogenesis associated 6)
- NUP133 (nucleoporin 133)
- CAMK2B (calcium/calmodulin dependent protein kinase II beta)
- PAFAH1B1 (platelet activating factor acetylhydrolase 1b regulatory subunit 1)
- CALY (calcyon neuron specific vesicular protein)
- ANXA2P3 (annexin A2 pseudogene 3)
- HLA-DRA (major histocompatibility complex, class II, DR alpha)
- FXYD7 (FXYD domain containing ion transport regulator 7)
- HLA-DMA (major histocompatibility complex, class II, DM alpha)
- CROCC (ciliary rootlet coiled-coil, rootletin)
- CCNC (cyclin C)
- LILRB3 (leukocyte immunoglobulin like receptor B3)
- PRR15L (proline rich 15 like)
- ASGR1 (asialoglycoprotein receptor 1)
- RPL18 (ribosomal protein L18)
- MEAK7 (MTOR associated protein MEAK7)
- TM2D3 (TM2 domain containing 3)
- SMNDC1 (survival motor neuron domain containing 1)
- MOG (myelin oligodendrocyte glycoprotein)
- PTPRK (protein tyrosine phosphatase receptor type K)
- SSTR3 (somatostatin receptor 3)
- STAT5B (signal transducer and activator of transcription 5B)
- TRPV6 (transient receptor potential cation channel subfamily V member 6)
- CDV3 (CDV3 homolog)
- BBIP1 (BBSome interacting protein 1)
- CDKN2D (cyclin dependent kinase inhibitor 2D)
- CYP1A2 (cytochrome P450 family 1 subfamily A member 2)
- COA1 (cytochrome c oxidase assembly factor 1)
- DDX46 (DEAD-box helicase 46)
- GAPDH (glyceraldehyde-3-phosphate dehydrogenase)
- PTPRJ (protein tyrosine phosphatase receptor type J)
- ELAVL1 (ELAV like RNA binding protein 1)
- GPR161 (G protein-coupled receptor 161)
- LYRM1 (LYR motif containing 1)
- CHML (CHM like Rab escort protein)
- ARHGAP32 (Rho GTPase activating protein 32)
- ACSL5 (acyl-CoA synthetase long chain family member 5)
- MYL9 (myosin light chain 9)
- DNAJC4 (DnaJ heat shock protein family (Hsp40) member C4)
- OPLAH (5-oxoprolinase, ATP-hydrolysing)
- INF2 (inverted formin 2)
- TUBB6 (tubulin beta 6 class V)
- KNG1 (kininogen 1)
- RFX5 (regulatory factor X5)
- IFRD2 (interferon related developmental regulator 2)
- HSF4 (heat shock transcription factor 4)
- ACTR2 (actin related protein 2)
- ARHGAP44 (Rho GTPase activating protein 44)
- NOSIP (nitric oxide synthase interacting protein)
- ARHGAP25 (Rho GTPase activating protein 25)
- RECK (reversion inducing cysteine rich protein with kazal motifs)
- CTNND1 (catenin delta 1)
- HRC (histidine rich calcium binding protein)
- CDC14A (cell division cycle 14A)
- HILPDA (hypoxia inducible lipid droplet associated)
- METRN (meteorin, glial cell differentiation regulator)
- FBLN2 (fibulin 2)
- NUP210 (nucleoporin 210)
- GUCA2A (guanylate cyclase activator 2A)
- DDX43 (DEAD-box helicase 43)
- UBE2L6 (ubiquitin conjugating enzyme E2 L6)

Gene set: CPC020 VCAP 6H-trichostatin a-10.0
